# HD-specific Set Of Genes (Cluster 3) PMID28499347

Organism: Homo sapiens
Source: Enrichr library HDSigDB Human 2021
Set type: gene signatures collected for Huntington's disease research
Resource: https://www.hdinhd.org/

Genes (132):
- ALDH3B1 (aldehyde dehydrogenase 3 family member B1)
- RRAS (RAS related)
- ADM2 (adrenomedullin 2)
- NRN1 (neuritin 1)
- CAPG (capping actin protein, gelsolin like)
- DERL3 (derlin 3)
- FAAP20 (FA core complex associated protein 20)
- SHISA2 (shisa family member 2)
- ZNF597 (zinc finger protein 597)
- RSPH9 (radial spoke head component 9)
- LOXL3 (lysyl oxidase like 3)
- TXNIP (thioredoxin interacting protein)
- GGCT (gamma-glutamylcyclotransferase)
- EFNA4 (ephrin A4)
- MTCH1 (mitochondrial carrier 1)
- ARSA (arylsulfatase A)
- POU5F1B (POU class 5 homeobox 1B)
- HSPB6 (heat shock protein family B (small) member 6)
- DOK1 (docking protein 1)
- VEGFB (vascular endothelial growth factor B)
- PCED1A (PC-esterase domain containing 1A)
- TEAD2 (TEA domain transcription factor 2)
- P2RX2 (purinergic receptor P2X 2)
- CPA2 (carboxypeptidase A2)
- RIC8A (RIC8 guanine nucleotide exchange factor A)
- PWWP3A (PWWP domain containing 3A, DNA repair factor)
- LRRC42 (leucine rich repeat containing 42)
- CAMK1 (calcium/calmodulin dependent protein kinase I)
- NPEPL1 (aminopeptidase like 1)
- LRRC20 (leucine rich repeat containing 20)
- PCCB (propionyl-CoA carboxylase subunit beta)
- TEPSIN (TEPSIN adaptor related protein complex 4 accessory protein)
- SLC46A1 (solute carrier family 46 member 1)
- PRAF2 (PRA1 domain family member 2)
- GCDH (glutaryl-CoA dehydrogenase)
- MBD4 (methyl-CpG binding domain 4, DNA glycosylase)
- PYCR1 (pyrroline-5-carboxylate reductase 1)
- CYBC1 (cytochrome b-245 chaperone 1)
- MAPK11 (mitogen-activated protein kinase 11)
- CHKB (choline kinase beta)
- PNPO (pyridoxamine 5'-phosphate oxidase)
- CD320 (CD320 molecule)
- DOC2A (double C2 domain alpha)
- WNT10A (Wnt family member 10A)
- KAZALD1 (Kazal type serine peptidase inhibitor domain 1)
- MOB3A (MOB kinase activator 3A)
- TRPT1 (tRNA phosphotransferase 1)
- NOP56 (NOP56 ribonucleoprotein)
- ISOC2 (isochorismatase domain containing 2)
- YPEL4 (yippee like 4)
- E2F1 (E2F transcription factor 1)
- SLC25A10 (solute carrier family 25 member 10)
- UBE3D (ubiquitin protein ligase E3D)
- ACBD4 (acyl-CoA binding domain containing 4)
- PRADC1 (protease associated domain containing 1)
- OAS1 (2'-5'-oligoadenylate synthetase 1)
- NOL4L (nucleolar protein 4 like)
- ITGA7 (integrin subunit alpha 7)
- CA11 (carbonic anhydrase 11 (inactive))
- ADSS1 (adenylosuccinate synthase 1)
- AAGAB (alpha and gamma adaptin binding protein)
- CYGB (cytoglobin)
- EXOC3L1 (exocyst complex component 3 like 1)
- GSDMA (gasdermin A)
- KCNAB3 (potassium voltage-gated channel subfamily A regulatory beta subunit 3)
- SIRT2 (sirtuin 2)
- NDUFAF3 (NADH:ubiquinone oxidoreductase complex assembly factor 3)
- PIK3IP1 (phosphoinositide-3-kinase interacting protein 1)
- CA9 (carbonic anhydrase 9)
- ANKRD54 (ankyrin repeat domain 54)
- BSG (basigin (Ok blood group))
- PLLP (plasmolipin)
- SMPD5 (sphingomyelin phosphodiesterase 5 (pseudogene))
- POU5F1 (POU class 5 homeobox 1)
- NDRG4 (NDRG family member 4)
- PBX2 (PBX homeobox 2)
- TMTC1 (transmembrane O-mannosyltransferase targeting cadherins 1)
- TMEM139 (transmembrane protein 139)
- IP6K2 (inositol hexakisphosphate kinase 2)
- HEXA (hexosaminidase subunit alpha)
- MAPK12 (mitogen-activated protein kinase 12)
- WIPI1 (WD repeat domain, phosphoinositide interacting 1)
- PDP2 (pyruvate dehydrogenase phosphatase catalytic subunit 2)
- JMJD8 (jumonji domain containing 8)
- AFMID (arylformamidase)
- DMKN (dermokine)
- TM7SF2 (transmembrane 7 superfamily member 2)
- ARRDC2 (arrestin domain containing 2)
- CCNE1 (cyclin E1)
- NUDT17 (nudix hydrolase 17)
- TNFSF13 (TNF superfamily member 13)
- XKR5 (XK related 5)
- CD63 (CD63 molecule)
- HDAC10 (histone deacetylase 10)
- ABHD14B (abhydrolase domain containing 14B)
- GSTM2 (glutathione S-transferase mu 2)
- ACER2 (alkaline ceramidase 2)
- DGAT1 (diacylglycerol O-acyltransferase 1)
- KISS1R (KISS1 receptor)
- GRHPR (glyoxylate and hydroxypyruvate reductase)
- ADHFE1 (alcohol dehydrogenase iron containing 1)
- REM2 (RRAD and GEM like GTPase 2)
- ANTKMT (adenine nucleotide translocase lysine methyltransferase)
- MYO1A (myosin IA)
- ARHGEF26 (Rho guanine nucleotide exchange factor 26)
- SSH3 (slingshot protein phosphatase 3)
- INPP5A (inositol polyphosphate-5-phosphatase A)
- NECAB3 (N-terminal EF-hand calcium binding protein 3)
- ARHGEF25 (Rho guanine nucleotide exchange factor 25)
- MRPL4 (mitochondrial ribosomal protein L4)
- FNDC5 (fibronectin type III domain containing 5)
- GPRC5C (G protein-coupled receptor class C group 5 member C)
- TNNI2 (troponin I2, fast skeletal type)
- MIF4GD (MIF4G domain containing)
- CLPP (caseinolytic mitochondrial matrix peptidase proteolytic subunit)
- RCN3 (reticulocalbin 3)
- LIMD2 (LIM domain containing 2)
- CENPA (centromere protein A)
- UNC119 (unc-119 lipid binding chaperone)
- TMEM38A (transmembrane protein 38A)
- MAPK13 (mitogen-activated protein kinase 13)
- HPCA (hippocalcin)
- TMBIM1 (transmembrane BAX inhibitor motif containing 1)
- SLC29A1 (solute carrier family 29 member 1 (Augustine blood group))
- FBXO36 (F-box protein 36)
- CBX8 (chromobox 8)
- RETREG2 (reticulophagy regulator family member 2)
- RAB26 (RAB26, member RAS oncogene family)
- ALDH3B2 (aldehyde dehydrogenase 3 family member B2)
- NPY1R (neuropeptide Y receptor Y1)
- HLA-DOA (major histocompatibility complex, class II, DO alpha)
- TWF2 (twinfilin actin binding protein 2)

Study: PMID:28499347
